CPC017 MCF7 24H-nisoxetine hydrochloride-10.0
Homo sapiens, Enrichr library LINCS L1000 Chem Pert

Set type: genes differentially expressed after treatment with a drug or compound
Resource: https://clue.io/

Up-regulated or higher (71):
ABCC8, ADARB1, APOA1, ARHGAP28, ARID4B, BRCA1, CARD8, CCDC144A, CCKAR, CNPPD1, CRBN, CYP1A2, DBP, DLX5, DSN1, DTNA, DTNB, FGA, HAVCR1, HTR3A, IARS2, IFNA2, IGF1R, IGFBP1, IKBKB,
IL22RA1, ITGB5, ITGB6, KCNF1, KCNJ12, KDR, L1CAM, LYST, MLNR, MPP3, NOP14-AS1, NPEPL1, NPHP4, NPR2, NRIP3, OLFML2B, PAN2, PDE4A, PIGF, PKLR, PLEKHH3, PRAF2, PRPF18, PRR5, PTPN13,
PTPN21, PTPRC, REEP4, RPA1, RREB1, SIRT3, SNHG20, SOX11, TBC1D1, TBX10, TERF1, THAP12, WASHC3, WNT7A, WSB2, ZC3H7B, ZFAND5, ZWILCH, ZWINT, ZXDB, ZXDC

Down-regulated or lower (64):
- CASP2 (caspase 2)
- HLTF (helicase like transcription factor)
- DPM3 (dolichyl-phosphate mannosyltransferase subunit 3, regulatory)
- CDC6 (cell division cycle 6)
- INVS (inversin)
- CSTF1 (cleavage stimulation factor subunit 1)
- ALDH4A1 (aldehyde dehydrogenase 4 family member A1)
- AASDHPPT (aminoadipate-semialdehyde dehydrogenase-phosphopantetheinyl transferase)
- GK2 (glycerol kinase 2)
- ELK1 (ETS transcription factor ELK1)
- ANKRD40 (ankyrin repeat domain 40)
- EIF3M (eukaryotic translation initiation factor 3 subunit M)
- HADHB (hydroxyacyl-CoA dehydrogenase trifunctional multienzyme complex subunit beta)
- COL8A1 (collagen type VIII alpha 1 chain)
- PRB1 (proline rich protein BstNI subfamily 1)
- CREBZF (CREB/ATF bZIP transcription factor)
- ICAM1 (intercellular adhesion molecule 1)
- ZNF862 (zinc finger protein 862)
- ZNF783 (zinc finger protein 783)
- CRLF3 (cytokine receptor like factor 3)
- THRA (thyroid hormone receptor alpha)
- CENPN (centromere protein N)
- GYPA (glycophorin A (MNS blood group))
- EEF1D (eukaryotic translation elongation factor 1 delta)
- ADGRG3 (adhesion G protein-coupled receptor G3)
- GNRHR (gonadotropin releasing hormone receptor)
- APOC2 (apolipoprotein C2)
- ZNF91 (zinc finger protein 91)
- ZNHIT2 (zinc finger HIT-type containing 2)
- APOOL (apolipoprotein O like)
- DOCK6 (dedicator of cytokinesis 6)
- EBLN2 (endogenous Bornavirus like nucleoprotein 2)
- CIB2 (calcium and integrin binding family member 2)
- DHRS2 (dehydrogenase/reductase 2)
- ATF7IP (activating transcription factor 7 interacting protein)
- RNF34 (ring finger protein 34)
- RAB27A (RAB27A, member RAS oncogene family)
- PGRMC1 (progesterone receptor membrane component 1)
- ADM (adrenomedullin)
- ZYX (zyxin)
- HOXA10 (homeobox A10)
- ZNHIT3 (zinc finger HIT-type containing 3)
- ZNHIT6 (zinc finger HIT-type containing 6)
- RBM15B (RNA binding motif protein 15B)
- NOP14-AS1 (NOP14 antisense RNA 1)
- FRMD8 (FERM domain containing 8)
- UFM1 (ubiquitin fold modifier 1)
- ZSCAN12 (zinc finger and SCAN domain containing 12)
- RAI14 (retinoic acid induced 14)
- ALG8 (ALG8 alpha-1,3-glucosyltransferase)
- BRCA2 (BRCA2 DNA repair associated)
- ARFGEF1 (ARF guanine nucleotide exchange factor 1)
- EIF4A1 (eukaryotic translation initiation factor 4A1)
- APOC4 (apolipoprotein C4)
- CEACAM1 (CEA cell adhesion molecule 1)
- HYOU1 (hypoxia up-regulated 1)
- AKAP13 (A-kinase anchoring protein 13)
- DNAJC24 (DnaJ heat shock protein family (Hsp40) member C24)
- ASGR2 (asialoglycoprotein receptor 2)
- ZNF79 (zinc finger protein 79)
- ZNF787 (zinc finger protein 787)
- ANKRD26 (ankyrin repeat domain 26)
- CEP83 (centrosomal protein 83)
- APOE (apolipoprotein E)
